# Miconazole Embryonic stem cells 6 hrs GSE63804

Organism: Mus musculus
Source: Enrichr library RNA-Seq Disease Gene and Drug Signatures from GEO
Set type: genes differentially expressed between conditions of a GEO RNA-seq study
Resource: http://www.ncbi.nlm.nih.gov/geo/

Up-regulated or higher (498):
Bltp2, Aacs, Aamp, Aars1, Acaca, Acat2, Acly, Aco1, Aco2, Acsbg1, Acsl3, Acss2, Acta2, Actb, Actg1, Actr1a, Ago1, Agpat3, Ahcyl1, Akr1a1, Aldoa, Aldoc, Anxa6, Ap2m1, Apex1,
Aplp2, Arf3, Arhgdia, Arl2bp, Arl6ip1, Asrgl1, Atf4, Atp5f1a, Atp5f1b, Atp5f1d, Atp5mf, Atp5pb, Atp5po, Atp6v0e, Atp6v1a, Atp6v1b2, Atp6v1g1, Atxn7l3b, Bex3, Bsg, Btf3, Bzw2, Cadm4, Calm1, Calm2,
Calm3, Calu, Canx, Capns1, Cbx5, Ccnd1, Ccnd2, Cct3, Cct5, Cct7, Cct8, Cd81, Cdc37, Cdk4, Cdv3, Cfl1, Chchd2, Chmp4b, Chtop, Ckb, Clta, Cmtr1, Cnbp, Cnn3, Cnp,
Copa, Copb2, Copg1, Coro1c, Cox4i1, Cox6a1, Cox6b1, Cox7a2l, Cox8a, Coxfa4, Cpe, Crmp1, Cs, Csnk2b, Cst3, Ctbp1, Ctnnb1, Ctsb, Ctsd, Cttn, Cyb5b, Cyb5r3, Cyc1, Cyp51, Dbi,
Dcaf7, Dctn2, Ddah2, Ddb1, Dhcr24, Dhcr7, Dpysl3, Dynll2, Dynlrb1, Dynlt1b, Eef1b2, Eef1g, Eef2, Eif2s3x, Eif3c, Eif3d, Eif3h, Eif3i, Eif3l, Eif4a-ps4, Eif4a1, Eif4b, Eif4h, Eif5a, Elob,
Elovl5, Elp3, Eno1, Eno1b, Epn2, Ergic1, Erh, Exoc4, Fabp5, Fabp7, Fads1, Fads2, Fasn, Fbl, Fbxw11, Fdft1, Fdps, Fkbp1a, Fkbp4, Flna, Fth1, Ftl1, Fyn, Gabarap, Gapdh,
Glo1, Glrx3, Glud1, Glul, Glyr1, Gm10052, Gm10123, Gm10163, Kpna2rt, Gm10275, Gm10359, Uba52rt, Gm12671, Gm15427, Gm15459, Gm15500, Rpl35rt, GM20390, Gm5641, Gm6166, Gm6311, Rps7-ps3, Gm7332, Gm7536, Rps27a-ps3,
Gm8730, Gm9625, Gm9843, Gnai2, Gnas, Gnb1, Gnb2, Gpm6a, Gpx4, H3f3a, Hadh, Hadha, Hdgf, Hdlbp, Hint1, Hip1, Hmgcr, Hmgcs1, Hmgn1, Hnrnpa0, Hnrnpa1, Hnrnpab, Hnrnpc, Hnrnpf, Hnrnpk,
Hsbp1, Hsd17b12, Hsd17b7, Hsp90ab1, Hspa4, Hspa5, Hspa8, Hspa9, Hspe1, Idh1, Idi1, Ifnar1, Ik, Insig1, Ipo5, Itgb1, Itm2b, Jpt1, Kars1, Kif1a, Klc1, Kpnb1, Lamp1, Laptm4a, Lars1,
Ldha, Ldhb, Ldlr, Lgals1, Lpcat3, Lrrc59, Lss, Maged1, Map4k4, Marcksl1, Mcm7, Mdh1, Mdh2, Mest, Metap2, Metrn, Mid1ip1, Mlec, Morf4l2, Mpnd, Mrfap1, Msmo1, mt-Atp6, mt-Co2, Mt3,
Mtch1, Mvd, Mvk, Mxd4, Myl12a, Myl6, Myo10, Naca, Nap1l4, Nars1, Ncald, Ndfip1, Ndrg2, Ndufa9, Ndufb8, Ndufv3, Nedd8, Nell2, Nme2, Nnat, Nono, Nop56, Npc2, Nras, Nsdhl,
Nsg1, Nudc, Oaz1, Odc1, Olig1, Olig2, Oxct1, P4hb, Pa2g4, Papss1, Parp1, Pcyox1, Pcyt2, Pdap1, Pdgfra, Pdia6, Pea15a, Pebp1, Pex19, Pfn1, Pgam1, Pgd, Pgk1, Phb1, Phgdh,
Pip4k2b, Pkm, Plat, Plekhb1, Pmvk, Polr2f, Ppia, Ppib, Ppm1g, Ppp1ca, Ppp1cc, Ppp1r14b, Ppp2ca, Ppp2r1a, Ppp2r5d, Prdx2, Prdx5, Prelid1, Prkar1a, Prkcq, Prmt1, Prpf19, Prune2, Psat1, Psmb1,
Psmb4, Psmc1, Psmc3, Psmc5, Psmd1, Psmd2, Psmd7, Psmd8, Ptbp1, Ptma, Ptms, Ptn, Puf60, Rab31, Rab5c, Rab7, Rack1, Raf1, Raly, Ran, Rasa3, Rbbp4, Rbx1, Rcc2, Rcn1,
Rdh11, Rnd2, Rnf187, Rpl10-ps3, Rpl10a, Rpl10a-ps1, Rpl11, Rpl13, Rpl13a, Rpl14, Rpl15, Rpl17, Rpl18, Rpl18a, Rpl19, Rpl21, Rpl22, Rpl23, Rpl23a, Rpl24, Rpl26, Rpl27a, Rpl28, Rpl28-ps1, Rpl3, Rpl3-ps1,
Rpl30, Rpl31, Rpl31-ps8, Rpl32, Rpl35a, Rpl36, Rpl36a-ps2, Rpl37, Rpl37a, Rpl38, Rpl39, Rpl4, Rpl41, Rpl6, Rpl7, Rpl7a, Rpl7l1, Rpl8, Rpl9, Rplp0, Rplp1, Rplp2, Rps10, Rps11, Rps12,
Rps14, Rps15, Rps16, Rps16-ps2, Rps17, Rps18, Rps2, Rps20, Rps21, Rps23-ps1, Rps24, Rps25, Rps26, Rps27, Rps27a, Rps28, Rps29, Rps3, Rps3a2, Rps4x, Rps5, Rps6-ps4, Rps7, Rps8, Rps9,
Rpsa, Rrp1, Rtcb, Sae1, Sars1, Sc5d, Scarb1, Scd1, Scd2, Scrn1, Sdf4, Sdha, Sec13, Selenok, Serf2, Serinc1, Serpine2, Sf3b2, Slc25a1, Slc25a3, Slc25a4, Slc25a5, Slc31a1, Slc39a7, Snrnp200,
Snu13, Sod1, Sox2, Sparc, Sparcl1, Sptan1, Sqle, Sqstm1, Srebf2, Ssrp1, St13, Stard4, Stip1, Tcp1, Tecr, Thra, Tkt, Tm7sf2, Tmed9, Tmsb10, Tmx2, Tpi1, Tpt1, Tpt1-ps3, Tpx2,
Traf4, Traf7, Tsc22d1, Tspan3, Tuba1a, Tuba1b, Tubb5, Tubb2a, Tubb2b, U2af1, U2af2, Ubb, Ube2s, Uqcrh, Vcp, Vim, Wdr1, Wscd1, Ybx1, Ywhae, Ywhaq, Zwint

Down-regulated or lower (496):
Nop58, Akap11, Ppp4r3b, Lrp1, Nucleolin, Rbm3, Neto2, Slk, Dzip3, Prpf40a, Bltp1, Adgrg1, Ttyh3, Atp13a3, Trrap, U2surp, Nktr, Nfat5, Sox8, Hnrnpdl, Ccdc88a, Ogt, Tcerg1, Prrc2b, Nf1,
Sez6l, Cald1, Chd1, Arid4b, Pcm1, Ppid, Hspg2, Tpp2, Trpm7, Top1, Gm20716, Thoc2, Shprh, Atrx, Cpeb4, Zfp462, Zfp704, Tmed7, Ttc14, Tardbp, Tut4, Ash1l, Gabpa, Calcrl, Bmi1,
Ranbp9, Zfp354c, Npm1, mt-Nd3, Tasor2, Tulp4, Atp1b2, Fubp1, Zfp292, Tra2a, BC005537, Lrch2, Kpna3, Gls, Secisbp2l, Rock2, Nisch, Nav1, Washc4, Smarca5, Gsk3b, Slc25a36, Bche, Zfp638, Paxbp1,
Wapl, Khdrbs1, Gria2, Pals1, Pdlim5, GM15662, Bptf, Slc4a4, Gpcpd1, Cnot6, Ccdc50, Ptprg, Qser1, Fbxo11, Ppp1cb, Vbp1, Ythdc1, Acbd5, Tmem72, Ddx17, Smg1, Pkd1, Hnrnpa2b1, Cspg4, Npepps,
Gpr17, Dync1h1, Ktn1, mt-Nd6, Ireb2, Zfc3h1, Gm42927, Ncor1, Srrm2, Peg3, Zfp871, Pcmtd1, Csde1, Enah, Atp6-ps, Ccser2, Dock7, Mybl1, Tmsb4x, Rtn4, Psme4, Bcan, Krit1, Akap9, Spast,
Fmr1, Trp53inp1, Zfp26, Xpo1, Astn1, Gm28437, mt-Nd4, Alcam, Fam135a, Nfia, Cd164, Tmem167, Notch1, Srsf6, Chd7, Eif4g2, Tnpo1, Far1, Timp3, Dcx, R3hdm1, Jmjd1c, D630045J12Rik, Fyttd1, Vcpip1,
Gm28438, Tmem131, Mycbp2, Nsd2, Nap1l1, Creb1, Wnk1, Psmc6, Birc6, Pgap1, Mtdh, Hnrnph1, Ncam1, Tnrc6b, Sesn3, Cntn1, Nes, Nav2, Larp4, Pcdh11x, mt-Nd5, Tnik, Ubxn7, Etv1, Dock10,
Agrn, Brwd1, Bclaf1, Smim10l1, Eif5b, Pnisr, Ncan, Picalm, Zfta, Khsrp, Kmt2a, Aff4, Adcyap1r1, Ppfibp1, Senp6, Rev3l, Adgrl1, Taok1, Wasf3, Pabpc1, Sox4, Pcmtd2, Setd5, Rbm26, Rfx7,
Usp34, Prrc2a, Setx, Ubr4, Phf20l1, Clip3, N4bp2, Slmap, Gm28661, Pcdh9, Phip, Selenot, Klhl7, Matr3, Gm12918, Megf8, Tmem47, Arglu1, Rsrc2, Pcdh10, Sp3, Ttc3, Lin7c, Setd2, Ccnl2,
Mib1, Nfib, Zeb2, Rbbp6, Rbmx, Pik3r1, Phf6, Nckap1, Notch2, Zbtb33, Srsf5, Mtpn, 6820431F20Rik, Wdr26, Rhobtb3, Qki, Mmp16, Wdfy3, Clk1, Prrc2c, Pbrm1, Pank3, Ssb, Tcf12, Tmem106b,
Tnk2, Syncrip, Rps12-ps3, Ptch1, Luc7l2, Mdm4, Celf2, Kmt2c, Srek1, mt-Nd1, Tcaf1, Zc3h7a, Zfp148, Sec16a, Sall1, Hsp90b1, Ro60, Erbin, Kif5b, Srsf10, Zfp945, Vma21, Yme1l1, Abcc5, Ddx5,
Rpl22l1, Rbm39, Eif4g3, Mapk1ip1l, Sh3d19, Erbb4, Hnrnpa3, Pnn, Kif1b, Mga, Dst, Marcks, Vcan, Arid2, Ipo7, Hnrnpu, Klhl24, Srcap, Cul3, Zc3h15, Prpf4b, AW549877, Ranbp2, Ints6l, Zfp24,
Dmxl1, Itgb8, Prkd3, Trim33, Ptprs, Smoc1, Mtrnr2l7, Rlim, Nipbl, Ythdf3, Zmiz1, Med13, Camsap2, Polr2a, Rpl10, Gpbp1, Tia1, Bmpr2, Tpr, Tead1, Srsf1, Evi5, Chd6, Eif2s2, Lrrc58,
Zfp266, Leng8, Kmt2d, Sbno1, Atp2b1, Usp9x, Huwe1, Ptbp2, Sf3b1, Zfp445, Wiz, Map2, Fn1, mt-Cytb, Ubn2, Myo9a, Sema5a, Zmym2, Lamc1, mt-Nd2, Arfgef1, Trio, Kcnd2, Psip1, Fam120a,
Arid1a, Kmt2e, Rab10, mt-Co3, Zfp326, Adam10, Fnbp1l, Rfx3, Pcdh15, Ckap5, Naa50, Sox10, Fryl, Pkn2, Nopchap1, Slc38a6, Srsf11, Xrn1, Ncor2, Brd4, Sez6, Ddr1, 2610008E11Rik, Rbm25, Osbpl8,
Etnk1, Nedd4, Pum2, Zfp397, Tcf4, Lcorl, mt-Atp8, Sfpq, Stag2, B230219D22Rik, Cul4b, Egfr, Mki67, Col11a1, Lrch3, Smc3, Top2b, Prpf38b, Sh3bgrl, Arl5a, Pik3c2a, mt-Nd4l, Mtss2, Gpm6b, Fcho2,
Appl1, Ptpn4, Purb, Son, Dek, Exoc5, Apc, Map1a, Naa15, Smarcad1, Ccnl1, Zfp644, Ccar1, Eif3a, Dnm1l, Pds5a, Gmfb, Pcdhgc3, Arhgap5, Cltc, Phc3, Ubr3, Rc3h1, Rsrp1, Zfp322a,
Nasp, Lhfpl3, Zfp60, Tax1bp1, Ep300, Lrp6, Phldb1, Ube3a, Cops2, Scaf11, Gtf2i, Reep3, Dchs1, Ylpm1, Luc7l3, Xiap, Fat1, Gm21092, Magi1, Hsp90aa1, Hook3, Sec62, Rabep1, Cdc27, Dmxl2,
Nova1, Tm9sf3, Gm6483, Myo5a, Csnk1a1, Fchsd2, Zfp260, Zranb2, Sos1, Wsb1, Ccnt2, Cbx3, Ppp3ca, Spag9, Zbed6, Golm2, Eif5, Tcea1, Rab6a, Nrxn1, Ccng1, Bpnt2, Plxnb1, Cdc50a, Pds5b,
Rb1cc1, Chpt1, Rere, Dhx36, Pafah1b1, Ptprz1, Cpsf6, Mbtd1, Zfhx2, Rc3h2, Tjp1, Msi2, Smchd1, mt-Co1, Slc38a2, Chd9, Cep170, Pten, Gm29216, Abce1, Macf1

Study: GSE63804
